Gene set: BRD-A23072235_PHENIRAMINE MALEATE_VCAP_24.0_h_10.0_um
Species: Homo sapiens
Database: Harmonizome dataset LINCS L1000 CMAP Signatures of Differentially Expressed Genes for Small Molecules
Set type: small molecule perturbation
Association: gene-small molecule associations by differential expression of gene following small molecule perturbation
Measurement: gene expression by L1000 assay

Increased expression (49):
TFAP2A, SCGB1D2, FARP1, DUSP4, IGF1R, XIST, PXDN, RUNX1, ADA, ABAT, H1-0, AREG, PDZD2, UPK1B, BEX4, GBP2, RGCC, IGHMBP2, IRS1, IL1A, GLUL, SERPINA1, F13A1, RPS6KA2, IRS2,
SERPINA3, TCTN1, AICDA, SCUBE2, MT1M, TNS3, CUX2, SLC7A8, TMPRSS3, MYO6, IGFBP5, GREB1, F3, BID, PPARD, CD99, GAB2, FST, GJA1, CTTN, CTSZ, MICAL2, GLRX, STXBP2

Decreased expression (69):
- LGALS4 (galectin 4)
- GRPEL1 (GrpE like 1, mitochondrial)
- SLC27A2 (solute carrier family 27 member 2)
- RUFY3 (RUN and FYVE domain containing 3)
- COCH (cochlin)
- VCAM1 (vascular cell adhesion molecule 1)
- S100P (S100 calcium binding protein P)
- AKR1B10 (aldo-keto reductase family 1 member B10)
- AURKA (aurora kinase A)
- CDCA4 (cell division cycle associated 4)
- TP53 (tumor protein p53)
- ANK3 (ankyrin 3)
- UBE2C (ubiquitin conjugating enzyme E2 C)
- AKR1C1 (aldo-keto reductase family 1 member C1)
- RHOB (ras homolog family member B)
- TMEM131L (transmembrane 131 like)
- CKS2 (CDC28 protein kinase regulatory subunit 2)
- ENPP2 (ectonucleotide pyrophosphatase/phosphodiesterase 2)
- MARCKS (myristoylated alanine rich protein kinase C substrate)
- CLU (clusterin)
- OLFM4 (olfactomedin 4)
- CDH3 (cadherin 3)
- CD24 (CD24 molecule)
- CXCL13 (C-X-C motif chemokine ligand 13)
- SNRPB (small nuclear ribonucleoprotein polypeptides B and B1)
- CEACAM5 (CEA cell adhesion molecule 5)
- TGFBR2 (transforming growth factor beta receptor 2)
- ACAT1 (acetyl-CoA acetyltransferase 1)
- HEPH (hephaestin)
- DTL (denticleless E3 ubiquitin protein ligase adapter)
- CDH17 (cadherin 17)
- RFC2 (replication factor C subunit 2)
- PLK1 (polo like kinase 1)
- GRWD1 (glutamate rich WD repeat containing 1)
- CYCS (cytochrome c, somatic)
- HES1 (hes family bHLH transcription factor 1)
- AKR1C2 (aldo-keto reductase family 1 member C2)
- CENPU (centromere protein U)
- CLEC3B (C-type lectin domain family 3 member B)
- 1060P11.3
- KIF2C (kinesin family member 2C)
- GREM1 (gremlin 1, DAN family BMP antagonist)
- PCNA (proliferating cell nuclear antigen)
- ST7 (suppression of tumorigenicity 7)
- ITGA8 (integrin subunit alpha 8)
- CCNF (cyclin F)
- AKAP7 (A-kinase anchoring protein 7)
- PSMB3 (proteasome 20S subunit beta 3)
- CCL5 (C-C motif chemokine ligand 5)
- NT5DC2 (5'-nucleotidase domain containing 2)
- SKIC8 (SKI8 subunit of superkiller complex)
- CLC (Charcot-Leyden crystal galectin)
- MAP1B (microtubule associated protein 1B)
- EZH2 (enhancer of zeste 2 polycomb repressive complex 2 subunit)
- NETO2 (neuropilin and tolloid like 2)
- CXCL12 (C-X-C motif chemokine ligand 12)
- SPRY2 (sprouty RTK signaling antagonist 2)
- CHEK2 (checkpoint kinase 2)
- RGS2 (regulator of G protein signaling 2)
- PNP (purine nucleoside phosphorylase)
- FRZB (frizzled related protein)
- NME1 (NME/NM23 nucleoside diphosphate kinase 1)
- RARRES1 (retinoic acid receptor responder 1)
- PAICS (phosphoribosylaminoimidazole carboxylase and phosphoribosylaminoimidazolesuccinocarboxamide synthase)
- CCL21 (C-C motif chemokine ligand 21)
- EIF1AY (eukaryotic translation initiation factor 1A Y-linked)
- HSPA9 (heat shock protein family A (Hsp70) member 9)
- DNASE1L3 (deoxyribonuclease 1L3)
- ADH1B (alcohol dehydrogenase 1B (class I), beta polypeptide)
